# K562 GSK1070916 100NM 24H

Organism: Homo sapiens
Source: Enrichr library Sciplex Drug Perturbation Signatures 2025
Set type: genes differentially expressed after treatment with a drug or compound
Resource: https://jaspar.elixir.no/

Up-regulated or higher (499):
ABCA3, ABCC4, ABHD18, ACACA, ACSBG1, ADAMTS3, ADGRV1, ADH5, ADNP, AFF1, AGBL4, AGPAT1, AIRIM, ALDH1A2, AMBRA1, AMMECR1, ANAPC10, ANAPC16, ANK1, ANKFY1, ANKIB1, ANKRD12, ANKRD13A, ANKRD13C, ANKRD17,
ANKRD23, ANKS1A, ANKS6, ANO10, ANO6, ANP32A, ANTXR2, ANXA4, APBB2, APOBEC3C, ARHGAP24, ARHGAP28, ARHGEF12, ARID1B, ARID4B, ARL15, ARRDC3, ARTN, ASCC3, ASH2L, ATE1, ATG10, ATG7, ATM, ATP11B,
ATP2B1, ATP2B4, ATP6V0A2, ATXN2, BABAM2, BASP1, BBS9, BCKDHB, BCL2L1, BCOR, BICD1, BICRAL, BIVM, BMP2K, BRAF, BSG, C1RL, CALN1, CAND2, CATSPER2, CBR4, CCDC12, CCDC138, CCDC88A, CCDC91,
CCNT1, CDC42BPA, CDC42SE2, CDK19, CDK6, CDKAL1, CELF1, CELF2, CEP350, CEP85L, CES2, CFAP97, CFH, CHCHD3, CHD8, CHPT1, CHST11, CLASP1, CMBL, CMC4, CMSS1, CNOT10, CNOT4, COA1, COL21A1,
COL26A1, COMMD10, COPB2, CPQ, CPSF4, CR1L, CREB1, CREBRF, CRPPA, CUL5, CWF19L2, CYRIB, DAND5, DARS1, DCAF16, DCHS2, DDX17, DENND1B, DEPDC5, DHTKD1, DHX15, DMXL1, DNAH14, DOCK9, DST,
DYNC1LI1, DYNC2I1, EEF2, EIF3E, EIF3K, EIF4G2, ELF2, ELOVL6, ELP4, ENSA, EP300, EPB41, EPS15, EPS15L1, ERBIN, ERC2, ERCC3, ESRRB, EVI5, EXOC4, EXOC6, EZR, FADS2, FAM133B, FAM13A,
FAM178B, FANCC, FBXL17, FBXL20, FBXO28, FBXO34, FBXW7, FCHSD2, FDPS, FEZ2, FGF13, FLOT1, FLT1, FNBP1, FNIP2, FOXO3, FXYD5, GABPB1, GABRG3, GALNT2, GAPVD1, GATAD2B, GCN1, GDAP2, GNAQ,
GOLM2, GPATCH8, GPBP1, GUSB, GYPE, H2AC6, HEATR1, HECW2, HERC4, HLA-E, HLCS, HNRNPA3, HNRNPK, HS2ST1, HSDL2, IARS1, ICA1, IGF2R, IGSF1, IL6ST, IMMP2L, INVS, IQGAP2, IWS1, KANSL1,
KAT6A, KATNBL1, KATNIP, KCNMA1, KCNQ5, KDM1B, KDM4C, KEL, KIAA0232, KIAA0513, KIAA1328, KIF13A, KLHL20, KLHL23, KLHL24, LAMA5, LAMP2, LAPTM4B, LASP1, LCORL, LIMS1, LIN28B, LMAN2L, LMBRD2, LNPEP,
LNPK, LRBA, LRCH3, LRP12, LYN, LYRM4, MAP3K5, MAP4K3, MAPK8, MARCHF8, MARK2, MARK3, MAST4, MBD5, MBNL2, MED13L, MED27, MEGF9, MIER1, MKRN1, MLEC, MMAB, MMP12, MOB1B, MORC2,
MORF4L1, MPG, MPZL1, MSI2, MTHFR, MYB, MYH10, N4BP2, NAA25, NBEAL1, NCAM2, NCEH1, NCOA1, NCOA4, NCOA6, NDFIP1, NFATC3, NGLY1, NKTR, NMRAL1, NMU, NRF1, NRXN3, NSMCE2, NT5DC3,
NUMB, NUMBL, OGA, ORC3, OSBPL5, OSBPL8, OSBPL9, OTUD7B, OXR1, P2RX1, PAN3, PCCA, PCDH9, PCDHB16, PCED1B, PCGF5, PCM1, PCMTD1, PCNT, PCSK6, PDE3B, PDHX, PDLIM5, PDS5A, PEAK1,
PGAP2, PHF14, PHF21A, PHLPP1, PHTF2, PI4KA, PIP4K2A, PLCB1, PLCL1, PLD3, PMEPA1, POFUT3, POLDIP3, POLR3A, POM121, POU6F2, PPIL2, PPM1G, PPM1H, PPP1R12B, PPP2R5C, PPP3CC, PPP4R1, PREPL, PRKRIP1,
PRR16, PSPC1, PTH2R, PTPRC, PUM1, PYM1, R3HDM2, RAB10, RAB31, RAB6A, RABGAP1L, RAD18, RAD51B, RAI14, RAPGEF2, RBBP4, RBBP7, RBL1, RCSD1, RELN, RESF1, REV1, REV3L, RHCE, RIPOR3,
RNF115, RNF138, RNF144A, RNF19A, RNF216, RNF24, RNF38, RORA, RSRC1, RTL10, RUFY2, RYBP, SAE1, SAMD4A, SAMSN1, SCAF1, SCAF11, SCAND3, SCD, SCFD2, SCLT1, SCN9A, SDCCAG8, SEC31A, SEMA4B,
SENP7, SEPTIN11, SERPINA2, SERTAD2, SETD2, SF3B1, SFMBT2, SH3D19, SHLD1, SHLD2, SIL1, SIPA1L1, SIRAL2, SLC25A12, SLC25A13, SLC25A2, SLC25A21, SLC25A25, SLC25A37, SLC30A6, SLC38A6, SLC39A11, SLC44A5, SMG1, SMYD3,
SNRPA, SORBS1, SOX6, SP3, SPATS2, SPIDR, SPTBN1, SRBD1, SREBF2, SRSF10, SSBP2, ST3GAL2, ST3GAL3, ST8SIA6, STAU2, STEAP1B, STIM1, STK24, STRBP, STXBP5, STYXL1, SUB1, SUGP2, SUPT3H, SYNCRIP,
TANGO6, TAPT1, TATDN3, TBC1D22A, TBC1D2B, TBC1D4, TBC1D5, TBCA, TBCK, TCF12, TCF7L2, TENM1, TFCP2, TFRC, THOC2, THRAP3, TM9SF3, TMEM131, TMEM131L, TMEM164, TMEM209, TMOD1, TOP2B, TP53BP1, TP63,
TRIM33, TSC22D1, TSPAN5, TTC1, TTC9C, TTLL7, TXNIP, UBE2B, UBE2H, UBE2K, UBP1, UBR2, UBR5, UBXN4, UCK2, UNK, URI1, USP24, USP25, USP34, USP54, USP9X, VKORC1L1, VPS41, VRK1,
VWDE, WAPL, WDFY1, WDR4, WDR48, WDR59, WNK1, WWC2, WWOX, XPO1, XPO6, XRN1, YY1AP1, ZBTB20, ZBTB41, ZCCHC7, ZMIZ1, ZMYM4, ZMYND8, ZNF100, ZNF440, ZNF652, ZNF804A, ZNF804B

Down-regulated or lower (499):
RSL24D1, CPPED1, NPM1, MACF1, TRAM2, AARS1, TUBB, ARK2N, AK1, HSPA8, SON, SLC23A1, TPR, PPM1E, HBG2, YWHAQ, FANCA, RHOBTB3, TIMM44, IFT25, LMNA, ODF2, DOCK8, PTPN12, PDIA3,
TTF2, LRRC69, BRK1, CANX, FBXO42, NUDT5, CDYL, GMPR, CDC37, PUM3, DPY19L3, PRKDC, NF1, RTN3, RFX2, KCTD20, CNPY2, CBL, ATP2A3, ANAPC5, TMEM120B, GOLGA4, PRKAA1, CDC73, MBOAT2,
RICTOR, KCTD11, ILRUN, MTCL2, UBTF, SEC24D, MDN1, PLEKHM2, SCG3, MAP1B, SRRM1, KDELR1, TPI1, TEX2, PITRM1, PRAME, HECTD1, MCPH1, JMJD1C, MYO1D, RAP1A, DNAJC11, GOLPH3, TRRAP, RPN2,
FKBP5, LONP1, SETD3, TMSB10, MAGI3, RPS11, NCOA7, ZEB2, PACSIN2, NSRP1, SBF2, GALNT5, CBFA2T3, VPS35, GRHPR, P3H1, FGGY, CHKA, MARCHF6, MED13, RNF121, SENP5, ITPRIP, PHKB, EIF3A,
MAP3K14, AFDN, CCNI, ZBTB35, SEC11A, GLMN, HSPB1, PKN2, RPL29, ZNF638, YARS1, GAPDH, MRPL13, SDF4, PUS7, ACLY, AHCTF1, KDM5B, PPA1, ST6GAL1, SCYL1, CARD11, EIF3B, SSR2, PITPNA,
NDE1, PXDN, GATAD2A, PNN, MIA3, TRIM28, ZNF318, UFD1, SETD5, PNPT1, GFOD1, NMT1, RTN4, YME1L1, DLGAP3, RPL23A, HCFC1, DNAJB6, RAI1, SRGAP2C, AGO1, DIAPH1, EIF2S2, DNM2, SND1,
CKB, TMEM39A, UQCRH, PSMD11, DNMT1, STK40, NFIA, COPS6, KNL1, PPIB, ATP1A4, CENPK, RPL28, FSCN1, CFAP161, ERC1, HDGF, AIG1, CBFA2T2, LDHA, KMT2A, AOPEP, VIM, NUP153, JARID2,
RERE, ARIH1, MCM4, MAN2A1, NAPG, HSP90B1, RPS6, PAFAH1B2, HBE1, RPS16, PRPF40A, NPEPPS, TBL1X, NUP214, SEC14L1, ANK3, ACTN4, MRTFA, NUP98, TMED3, EXOC6B, ARFGEF1, FNDC3B, PPIG, EIF4G3,
TRPC4AP, HMBOX1, PRKD3, SELENOI, LARP1, PTPN7, MAP4, DESI2, TMEM43, NEDD4L, RPL30, PKP4, MYO19, SKIC3, RANBP2, ADPGK, HSP90AB1, RPS17, FOXJ3, MED15, CSDE1, NSD1, ARID2, SNX5, SYNJ2,
NFAT5, POM121C, ACAP2, ZNF106, UBB, EMC3, ASF1B, NFE2L2, ADAMTSL4, DNA2, ETFA, ACTG1, LOC112694756, GDNF, VMP1, SLC5A3, MCAM, NOLC1, ARHGAP6, TOP2A, COA7, ECHDC1, CAP1, MYO6, KANK2,
RAB3GAP2, PPP2R5E, PRMT2, SYAP1, TMEM181, CENPF, AHCYL1, CENPX, AGK, PDIA4, MOB3B, FAF2, NCOR2, ROCK1, HDAC8, GPC5, PIP5K1C, PDIA6, FNBP4, WASF2, VPS72, DEK, TNPO1, BCCIP, POLA1,
GRB10, PSMA1, P4HB, LMAN1, METAP1, DKC1, SRGN, CDC45, CIZ1, ATF6, CLIP1, PLEKHA2, AP3B1, BRD4, GLUL, EIF4G1, GPATCH4, AGPAT3, CCSER2, ZFAND3, TXNRD1, TRMT112, NOL4L, NLK, SEH1L,
BST2, FARSA, DNAJC6, VCL, PPARGC1B, RNF41, SEC13, RPS19, NUP210, NFATC2IP, AKAP9, MRPS34, RPS27A, MACROD1, PELI1, MKI67, ZNF217, PHACTR4, TJP1, NCOA3, MAP2K2, CCT7, EMSY, OGDH, DDX42,
EPHB6, XRCC6, RPS3, PLEC, LIN9, RHOT1, HSPD1, ENO1, YWHAZ, PTBP3, ADCY7, ADAM10, GNB1, CCT5, ALG13, RREB1, CALU, RPL35, SIK3, NAP1L1, GTF2IRD1, BAZ1A, SNRPD2, MTFR1, DYNC1H1,
ANKRD11, RPS12, EIF3L, KDM6A, INPP5B, STAG2, ABCF1, EML2, CCT3, BCR, TMEM161B, KPNA6, ATP5MC3, ACSL3, EZH1, SREBF1, ATP2A2, RAB11FIP3, RNF157, XRN2, CHD4, FAM120B, BRWD1, CRKL, EIF2S3,
NAA50, NAV1, TPT1, TRIM44, HSP90AA1, SNX13, CPED1, TSC22D2, FHIT, CD58, FANCI, HELZ, MBOAT7, SETX, PROC, HSPA9, RAB7A, SSR1, PARD6B, TRAPPC12, RRAS2, SBNO1, SSH2, HSPA4, ZZZ3,
UQCRC2, CCT6A, CASP8AP2, WARS1, TES, HMGA1, UTP20, GOLGA2, SET, PRKCA, TUFM, DDX56, RBM33, SLC3A2, PTK2, LRIF1, CLIC4, ELP2, TMEM184B, MCU, SORCS1, NR6A1, ATAD2, B4GALT5, HNRNPM,
RPS29, CEP295, VIRMA, RPS23, RPS8, RPLP1, ATAD1, MEF2C, CDK13, ZDHHC14, COG5, HSPG2, NETO2, SF3A3, DDX46, ARID4A, RAB8B, JUND, POLR1B, SFPQ, GTSE1, RPAP1, FAM184A, PPM1F, WAC,
RAD23A, FCHO1, RPL12, DGLUCY, PHYKPL, GFPT1, ARIH2, CNTNAP2, CDC27, EXT1, SCAI, NIPA1, CCNL2, YES1, IGF2BP2, TMEM245, FLNA, CENPE, ACBD6, DGCR8, KIF2C, FOXK2, ELOF1, RASSF3, SLC39A3,
CTSH, NIBAN1, GRIN2D, TGFB1, RFX7, MRPS18B, LPGAT1, MAGT1, SLC25A33, RNF217, HNRNPU, EIF3I, CCDC47, CAB39, DYRK1A, R3HDM1, CPEB1, RPS21, RNF11, PKD1, CNN2, NUDC, TRIM27, SLA2
